Set: Bestatin (hydrochloride)_SK-MEL-2
Species: Homo sapiens
Database: Harmonizome dataset Tahoe Therapeutics Tahoe 100M Perturbation Atlas
Description: Bestatin (hydrochloride) perturbation in SK-MEL-2 cell line (Tahoe Therapeutics)
Set type: drug perturbation
Association: gene-drug perturbation associations by differential expression of gene following drug perturbation
Measurement: gene expression by RNA-seq

Increased expression (100):
FRMD4A, FN1, AKAP12, SFTPA2, SPARC, SERPINE2, IMMP2L, FMN1, PHLDA1, FNDC3B, ICAM1, IGFBP3, PKM, SOD2, LSAMP, BACE2, ARHGEF11, HDAC9, PLEC, CXCL8, CHST11, SERPINA3, PABPC1, LRMDA, IGFN1,
ZKSCAN1, MSN, IFIH1, CCND1, C10orf90, HLA-A, DST, MAML2, CADM1, NAMPT, PTPN12, LDLRAD3, MMP14, KMT2E, SEPTIN9, ITPR2, SMAD3, HIF1A, MDGA2, IFI6, LDHA, ARRDC3, PFKFB4, NEDD4L, INPP5F,
PRKAR1A, CANX, SDC4, TP63, LPP, NPAS2, HUWE1, STAT1, FBXO32, ATP1A4, ABTB2, SOX6, SLU7, PAIP2, ROBO2, IFIT3, UBASH3B, MACROD2, UGCG, NFE2L1, HPS5, ERO1A, IFI16, CA8, MYH9,
PPFIBP1, SLC1A4, NT5E, SLC39A14, PGK1, KLF9, IGF1R, CTSB, PHF21A, WWTR1, ITGB3, CSDE1, BCL6, BICD1, RNF145, SAMD4A, NFKB2, KYNU, NFKB1, PITPNC1, BIRC3, GRIK5, MAFF, SLC26A2, TBC1D8

Decreased expression (100):
VIM, UBC, GAPDH, HSPA5, NLGN1, CENPF, PPFIA1, NAV2, TMSB10, RPS27A, RPS3, PTMA, ARL6IP1, GBE1, TOP2A, MT2A, ANKRD1, ANLN, SMC4, ACTG1, ERC2, ANKRD28, RPL23, TM4SF1, NUCKS1,
SMYD3, MKI67, IL1RAPL1, ASPM, HSP90B1, GOLGA4, TPX2, CD44, CALU, RPL32, AKAP10, NKTR, RPL34, RASAL2, KIF4A, MAP4, SBF2, EEF2, ELL2, CENPE, LRRFIP1, RHOA, POU2F1, DLG1, FLNB,
MAGI3, RPS13, RPS8, EMP1, ST13, PTTG1, CAMTA1, PRRC2C, RPS21, EP300, GNAI3, ANKHD1, SENP5, RPL37A, RTN4, PNISR, CORO1C, CTNNA1, ASPH, RPS12, AP2B1, EXOC4, KDM3A, RPL4, WSB1,
CTTN, NGLY1, SEPTIN7, LINGO2, UBE2D2, CLINT1, OGA, GARS1, ERC1, NUSAP1, TRIO, TOP1, RPLP1, HMGB2, CKAP5, KHDRBS1, VMP1, PCBP2, OXSR1, NCKAP1, CAPZA1, SEC31A, CTDSPL2, TFDP2, SLC39A11
